Ethotoin
Homo sapiens, Enrichr library LINCS L1000 Chem Pert Consensus Sigs

Set type: genes differentially expressed after treatment with a drug or compound
Resource: https://maayanlab.cloud/sigcom-lincs/#/Download

Up-regulated or higher (239):
POLR1D, ZKSCAN1, GBP1, SYNE1, SNCA, CST3, COG2, PRPF4, HNMT, NACC2, DIRAS3, HMGCS2, MICAL2, MAP7, DEPTOR, PSMD10, UGDH, GALNT3, PCTP, HPGD, SERPINI1, ADGRE1, APOC2, SPRED2, COPS7A,
CYBB, NUP37, TMEM106C, MRPS16, ODC1, MSMB, ACTB, CCN1, ERH, STIMATE, MARCKS, DENND2D, POU2AF1, FBP1, APOBEC3B, KRAS, BMP7, HBD, BASP1, ARHGEF3, SASH3, ARHGAP6, ID4, PLA2G7, FILIP1L,
PTPRCAP, LUM, PHB2, HLA-DQA1, JAG1, GNA15, LGALS3, EIF2D, SLC4A1, TMEM158, PIH1D1, MLH1, MRPS7, PRF1, ACAA1, GATM, MCUR1, ERBB2, FGF1, RPA2, ASTN2, SLC44A4, IFIT1, RFC5, GTPBP8,
THBS1, AIM2, CAST, CCDC85B, MAP9, LST1, BPHL, HSPA1A, C1QBP, COL5A2, TAGLN, MAN1C1, XK, MYLK, DACH1, TCF21, HSPA8, SEMA6A, SPRR2B, LRIF1, TNFSF10, MOK, CHL1, CLNS1A, PDE4D,
NOP56, ALG8, ZC3H4, PLN, ADIRF, MAL, GSDME, ROBO1, XPO7, IFI16, PKD2, RIN2, FOXL2, OSBPL9, ADAMDEC1, ISG20L2, UQCRH, PRR16, LCP1, NUP85, CXCL10, RGS10, CD9, BTK, ACOT9,
SKAP1, CTSH, TMEM230, SLC27A2, MRPL16, TGFB1I1, PAK1, NR2F2, CCL18, MYCL, SGMS1, LEF1, ZNF266, FKBP1A, CRELD2, CCN2, YIPF5, HSD17B6, RSL1D1, CPVL, AEBP1, CCL19, BTN3A3, AP1S2, GYPC,
FLNA, TNFAIP2, TXNDC9, CORO1A, TTPAL, HEBP1, HOXC6, SPRR3, RNF167, CDC20, COL9A2, CD27, DET1, CARMIL1, SFRP4, PRR7, MRPS18B, PSTPIP1, SORL1, SOSTDC1, PCNA, PDE8B, MAP2K5, AQP4, NAT1,
F3, PCLAF, LTA4H, C2CD2, APOC1, MPPED2, E2F2, CD48, IGFBP2, SCO2, LMO4, OAS1, RPL26L1, CDC42EP3, AGPS, PSMF1, C7, CYP4B1, GYG1, CHIT1, LAMP3, KRT13, ZWINT, KLHL9, GZMA,
OAS2, KRT5, ASCL1, PRKACB, PMP2, PDLIM1, PRELP, BAMBI, LEPROT, IFIT3, CXCL13, ADGRG6, IMPDH2, PODXL, NEFH, FN1, MRPL58, NUSAP1, IQGAP1, ACLY, PLA2G2D, KCND3, BTG2, LYRM4, SLA,
CASP1, FAXDC2, IFT20, PDIA3, GRIA2, MMP12, SPEN, TNS3, SRC, CETN2, ALAS2, ARAP2, PCCB, FAM107A

Down-regulated or lower (249):
PIP TAC1 TGFBI AKAP12 AKR1C3 GABRE SLC16A4 ISL1 SLC39A14 IGSF3 ATP9A HMGCS1 BEX1 KDM3A F2RL1 SLC3A2 WDTC1 ABCC3 GSTA1 CD34 SLC5A6 CCNE1 TMEFF1 ZDHHC13 ASS1
STK39 PDP1 GRB10 SERPINA5 SH3BP4 PRELID3B GSE1 POSTN EFNA1 SOX11 CDC25B CYCS DEFB1 ALDH2 PXDN NPTX2 AKR1B10 CLU RTN2 FAR2 QPCT ANXA4 EPS8 GABARAPL1 PENK
RNASE1 KANK1 ACTA1 DPYSL2 CDA RPS5 RHOB CD55 DOCK9 MGLL PLAGL1 PJA1 VTCN1 CAMSAP2 RHBDF1 PROM1 CRABP2 CLEC3B EIF1AY ARMCX6 LAMB3 PDE8A PXMP2 ADIPOQ TNFAIP6
RGS3 SEZ6L2 SLC67A1 DEGS1 MAP4K4 CXCR4 SCGB2A2 GJA4 NRCAM CCL2 CD36 SLCO4A1 GULP1 DHRS3 COMP CEACAM7 LOXL2 ALB CRABP1 ZNF395 DUSP3 SLC7A5 CEACAM6 DAAM2 CFD
HMG20B PLCB1 PLCB4 CA12 SNX7 ANGPTL4 LY6E CHAC1 JPT2 KLF6 HMOX1 TLE1 PDK4 GPR88 NRP1 RAB40B MET PLIN2 CCNL1 MEST PPP1R3C CD44 TENT4A IGFBP1 SOX9
PMEPA1 NMU SCGB1D2 CD320 FTH1 ECHDC1 CALML5 APOD MYBL1 ANKRD10 AVL9 PRSS8 ANO3 PCSK5 NPR3 SLC12A7 CSTA EMP1 CST6 FKBP4 SLC7A1 DCLK1 ELN SERPINB9 INSIG1
ACKR3 SLC1A1 LBP CYP1B1 MSRB1 LPIN1 PPP1R7 SCD5 TM4SF4 SCD TIMM22 GRB7 DNAJA3 TECR RNF38 INHBB CTNNBIP1 FABP5 PRSS3 SHB DDX3Y TIPARP ZBTB18 PYGB SLC35G2
CREB1 MFSD12 DBI CXCL14 PNMA2 TFPI ADM CA2 NAMPT NXN UBE2E3 CCNB1 MPZL2 SPINK2 METRN STC2 RFK PLK2 ADGRG2 YPEL5 BMP4 JMJD6 MMP7 CEACAM1 MYBPC1
ANO1 AZGP1 INAVA CXCL5 CHST15 COX17 NES ENAH EEF1A2 TAF9 TSC22D3 CP SELENBP1 ERBIN KRT19 GLRX APLP2 MN1 SOD2 STC1 APOLD1 HOOK2 RPS4Y1 WSB1 PC
MTCL1 MAOA GCNT3 GLIPR1 CCL20 LOX TGFA CAMTA1 CHMP6 LGALS4 USP25 FZD5 HK2 SDC1 PPP1R1A ARMCX3 SLPI BTBD3 TSPAN13 NPIPB3 ZNF217 NUDT11 SRD5A1 EREG
